Set: Brucella abortus_mouse_splenocytes_GDS2859_microbe:215
Species: Mus musculus
Database: Enrichr library Microbe Perturbations from GEO
Study: GDS2859
Set type: genes differentially expressed after infection
Resource: http://www.ncbi.nlm.nih.gov/geo/

Up-regulated or higher (270):
Rnf114, Gm13430, Ly6a, Selenow, Ctss, Pgk1, Cxcl9, Ifi203, Rplp0, Rpl38, Rtl8a, Irgm1, Ppa1, Ccnd1, Gapdh, Gbp2b, Il2rb, Helz2, Ifi44, Nampt, Tgtp1, Tor3a, Mpeg1, Rpl17, Parp10,
Ptpn1, Hk3, Rpl39, Oas2, Prdx5, Rps5, Aif1, Irf1, Mx1, Rnaset2b, Srgn, Rtp4, Gzma, Nkg7, Ly6e, Icam1, Lage3, Ms4a4d, Gzmb, Ms4a6b, Clec7a, Tap1, Gm10221, Stat3, Capzb,
Gm19579, Sell, Slfn1, Sh3bp2, Ifi211, C1qb, Rplp1, Nme2, Rnf149, Trim21, Stat2, Casp4, Cd5l, Lgals9, Slfn5, Rnf19b, C1qc, Cela3b, Gbp7, LOC100044627, Gbp6, Oas3, Ly6c1, Ranbp1, Cacybp,
Gbp8, Rps27rt, Pomp, Slamf8, Pnp2, Il18bp, Calhm6, Cct6a, Rps18-ps6, Tnfsf8, Gbp3, Dtx3l, Gm12508, Eno1b, Parp9, Mrpl20, Tmbim6, B2m, Trim30a, Parp14, Samhd1, Rbm43, Ifi47, Ifng, Ifitm3,
Shisa5, Nmi, Lgals3bp, Ogfr, Tap2, Serpinb9, Ifi213, Gbp2, Rpl14, Mbd6, Slfn8, Wars1, Gm8203, Calr, Slc25a5, Iigp1, H2-T11-ps, Oasl2, Tpst1, Usp18, Ifit3, Samd9l, Oas1a, Rplp2, Ywhae,
Oasl1, Kcnj11, Ms4a4c, Parp12, Rgs1, AW112010, Ccl19, Ifit1, Bcl2a1d, H2-K1, Rars1, Serpina3g, H2-L, Cd274, Ubd, Zbp1, Gsdmd, Ly86, Tgm2, H2-D1, Psma5, Eif5a, H2-T22, C2, Plaat3,
Actr2, Pkib, Gm10335, Rps29, Rpl13a, Irf9, Isg15, Socs3, Isg20, Lgals3, Fcer1g, GM2397, Psmb6, Irf8, Tnfaip2, Rbm3, Rnf213, Tapbp, Tmsb10, Psmb8, Rps11, Lap3, Plac8, Slfn2, Prdx1,
Psmb9, Rps24, Herc6, Stat1, Gimap4, Themis2, Hbb-b2, Tuba1b, Dazap1, Pgd, Fcgr4, Cfl1, Cycs, Il2rg, Nod1, Ifit2, Psma2, Uba7, Rpl21, Pml, Bst2, Snrpd1, Gbp10, Zup1, Eif4a1,
Psme1, Klrk1, Cybb, Ifi27l2a, Hspa8, Fpr2, Rps20, Rpl37rt, Daxx, Rps7, Rpl35, Ifit1bl1, Pnp, Lilrb4a, Psme2, Rps6-ps2, Hck, Txn1, Gm3150, Fgl2, Vim, Slfn4, Psmb10, Trim30d, Gm16409,
Dbnl, Irf7, Cmpk2, Nlrc5, Adar, Tfeb, Ifih1, Ube2v1, Phf11d, Gm9706, Scand1, Apobec3, Hmgn2-ps1, H2-Q6, Rpl23a, Ifi30, LOC640746, Apoo, Gvin1, Cd69, Igtp, Tspo, Ifi209, Psmb4, Psma4,
Ifi205, Sp100, Oas1b, Tomm6, Snrpe, Mndal, Ifi35, Myd88, Anapc13, Slc11a1, Dram1, Cndp2, Rps12, H2-Q7, Xaf1, Cxcl10, Psmb3, Irgm2, Mrpl40, Gm12191

Down-regulated or lower (330):
Gpr174, Timd4, Igkv6-25, Fau, Cd9, Neat1, Cr2, Ccna2, Rbm5, Fbxo5, Aqp1, Man1a, Cel, Stk10, S100a9, Kdr, Hmox1, Ppp1cc, Sesn3, Saraf, Trf, Ppdpf, Ahsp, Bnip3l, Elovl5,
Rpl8, Oga, Rps15, Tlr1, Id3, Apoe, Gm4076, H2bc4, Mirt1, H4c3, Ypel3, Rpl32, Map1lc3b, Rabac1, Scd1, Arl6ip1, Slc4a1, Glrx5, H2-Ob, Tmem50a, Nptn, Rnf145, Adnp, BC028789, Cnn2,
Ncoa4-ps, Ndufa2, Ubac1, Arglu1, Tsen34, Nelfa, 9430025N12Rik, Snx18, Hmgb1, Trim10, Fcmr, Bptf, Wipf1, Acp5, Ppp1r15a, LHFP, Srsf5, BC094435, Cd163, Hemgn, Niban3, Asah1, H1f2, Ptp4a2, Rrm2,
Anp32a, 2310035P21Rik, Iglv1, Ddx6, Dek, Btg2, Cox7a2l, Parp2, Gm19980, Marco, Gpx1, Ptprc, Fech, Kctd12, Hhex, Tmem14c, Gpx4, Fth1, Ywhah, Slc25a51, Mrpl24, H2bc13, B230214O09Rik, Glul, Oaz1,
Rhd, 1200015M12Rik, Hbb-b1, Fcna, Urod, Ftl1, Iglc2, Gimap8, Arap2, Cd52, Gypa, Bank1, Myl6, Ctse, Tspan13, Creg1, Pcnp, Hectd1, Pf4, Ubl3, Rab5a, Gm2710, Ifngr1, Cfd, 6720475J19Rik,
Xist, 1200016E24RIK, Chd3, D930050J11, Igfbp3, H3f3b, Hsp90b1, Pip4k2a, Malat1, Adgre4, Ccr6, AY036118, Pdpk1, Ncapg2, Ythdc1, Clk1, Bgn, Mef2c, Srrm2, Rpl7a, Tcf21, Ctcf, Pten, LOC100048552, Gnai2,
Tnfrsf13b, Selenok, Pla2g2d, Ca2, Rps2, Tns3, Igfbp6, Itgb2, Zfp36l1, Arrdc3, Filip1l, Hpgd, Alas2, Ccl21a, Slc40a1, Clu, Coch, Prdx2, Cldn13, Cd55, Csgalnact2, H3f5, Ddx17, Igfbp4, Timp2,
Mzb1, Txnip, Mylip, Col3a1, Gm5526, Ctrl, Ctla2a, Mfap1a, A130071D04Rik, Ppp2r1a, Dcn, Mrc1, Jak1, Pcna, Adipoq, Mki67, Pnlip, Igkv4-55, Epas1, Dgka, Pabpn1, Ash1l, Hmbs, Cat, H2az1,
Hebp1, Rnase1, Golga7, Ighg3, Slc12a2, Hsd11b1, E430024C06RIK, Rps27a, Selenop, Hnrnpab, Ctsd, Oip5os1, Lamtor1, H3f3a, Calm2, Ighm, Gm3579, Eif5, Zfand6, Eif4b, Cyb5a, Cela1, Coxfa4, Stk17b, Trp53inp1,
Sh3bgrl3, Cdc42se2, Clptm1l, Klf1, Uqcrb, Ctbp1, Oaz1-ps, Ccndbp1, Slpi, Serpinb6a, Isca1, Laptm4a, H2-DMb2, Ppan, F2r, Ucp2, Fabp4, Cav1, Hexb, Try5, Crlf3, Emp3, Rpl26, Rp9, Txndc5,
Hnrnpu, 2610319H10Rik, Arpc3, LOC433053, Nedd4, Gga2, Sp3, Smpdl3a, Btla, Ndufa13, Csf1r, Gimap6, Cd24a, Iglc3, Fam117a, 2700079J08Rik, Gm8225, Paip2, Atp5f1b, Tmem176b, Smc4, Ctsh, Ctrb1, Lmo2, Rpl31-ps12,
Rnf44, Rpl18a, Ifi27, Cxcl12, Cpb1, Igkv12-46, Hycc1, Cd81, Jchain, Tsc22d1, Macf1, Rtn3, S1pr1, Fam13b, Rab3gap1, Alad, Cela2a, Add3, Fam98b, Zbtb18, Gdi2, Erdr1x, H2ac23, Rpl19, Stt3b,
Blnk, Rnf111, Rpsa, Serp1, Cd36, 3930401B19Rik, Tpt1, Zfp871, AW549877, Sgk1, 5830407E08Rik, E030016H06Rik, Dstn, Igkv6-23, Arhgdib, Amy2a4, Higd2a, Ppbp, S100a10, Atp5f1a, Slc25a37, Psap, Stab2, Morf4l1-ps1, GM6453,
Luc7l3, Rps8, Dnajc8, Ift140, Wnk1
